Gene set: CRCGN008_HEPG2_24H:K01
Species: Homo sapiens
Database: Harmonizome dataset Carcinogenome Chemical Perturbation Carcinogenicity Signatures
Description: n,n-dimethyl-4-aminoazobenzene 40.0 um perturbation at 24 h in HEPG2 (Carcinogenome)
Set type: small molecule perturbation
Association: gene-small molecule perturbation associations by differential expression of gene following small molecule perturbation
Measurement: gene expression by L1000 assay

Increased expression (344):
MLLT11, TXNRD1, INPP4B, HERC6, OXCT1, ABCB6, PTPN6, LOXL1, CAPN1, ANO1, SLC25A13, NR1H2, CBR1, INSIG1, ANKRD10, SQOR, PARP1, DYRK3, YTHDF1, ADGRE5, ABHD4, POLD4, TBPL1, FCHO1, MAMLD1,
EDN1, RPL39L, TATDN2, BTK, CBR3, GET1, BACE2, RAP1GAP, INTS3, LCN2, HOXA10, RELB, PRKCH, KEAP1, CCP110, TAC4, KDM5A, CDKN2A, OAS2, IKZF1, ADRB2, NFKBIB, SQSTM1, TCERG1, HTATIP2,
CXCL2, CDC45, COL4A1, HLA-DMA, CD79B, P4HTM, ABL1, BDH1, OXSR1, KLHL9, LYRM1, STX1A, BAG3, MEPCE, TRAPPC6A, MAP7, ETS1, TIMP2, TRIM68, LPAR2, ST3GAL5, ITFG1, PKN1, STAMBP, RIGI,
CHMP6, EGR1, DCTN1, DNAJC15, OGFRL1, CGRRF1, KIF5C, PFKP, DDX60, IFI6, GTF2E2, NSMF, THAP11, CST3, ZCWPW1, ISG15, NFE2L2, DNM1, CCL2, KIT, IFI44L, TRMT2A, PIM2, SUPT5H, ZNF589,
RHOB, PARP6, ADRM1, RBM15B, AKAP11, TRIM21, MED15, NLRP4, RPP25, INPP1, ANAPC2, PACS2, NT5C2, TTLL7, ATP6V1E1, SYK, PFKL, POLR2I, BANK1, TBXA2R, TSC22D3, ALPL, THUMPD2, IFI27, PLXND1,
LOC122526780, LOC128966570, CD180, PPP2CB, RASIP1, RNF167, CHN1, S1PR4, TIPARP, NANOS3, IRS2, SLC35A1, DAAM2, NNT, KIFBP, LYL1, CYCS, USP19, P2RX5, PRODH, FMO3, TSC22D4, CLPX, PES1, PLSCR1,
MLYCD, RAB11FIP5, CD37, GMPR, SNAP29, HGD, CAB39, MYLK, CYTH1, OAS3, SNAPC1, PCDHGA5, IFIT1, GCNT1, FOSB, CCDC85B, RAB21, IDE, CCDC92, SSBP2, GDE1, SPOUT1, IFIT3, BLTP2, MAP7D1,
MLH3, TBC1D17, DYNC1H1, IRF9, PGRMC1, DDIT4, TECPR2, ARSA, PLCXD1, NOTCH1, HGS, MPZL1, LTC4S, SMYD3, BAZ2B, ALDH3A1, TRPV2, EPHX1, BAALC, NARS2, SLC37A1, CAPN3, AARS1, ZNF692, JAK1,
LY86, VILL, CARMIL1, DCUN1D4, PRKAG2, YWHAH, PLK3, ZEB2, TASL, MCTP2, ATG2B, TUBA4A, EVL, RCOR1, MCUR1, MUC1, PIK3C2B, CST2, PWP2, NCLN, CXXC1, SAMD9, DACT1, RALB, ADO,
CIC, PAOX, BAAT, HIVEP2, MLPH, CABYR, MTHFD2, BUD31, PARP12, RSU1, PSMC1, IFI44, SLC46A3, KCNE4, TCL1A, CNTRL, PRKACB, IGHMBP2, DUSP14, OASL, FKBP8, GARRE1, CTDP1, PLEC, TGM5,
RSAD2, TP53BP2, SLC25A46, POLG2, OAS1, TSC22D1, OSBP2, CDK18, SMURF1, LGR5, SNTA1, PAGE4, BCAS3, TENT5A, ECD, ZNF165, CES1, WASHC4, OGDH, PTK2, RPS6KA4, TNFRSF14, NOSIP, RGS9BP, DNM2,
FOXJ3, ADH5, DENND1C, NQO1, DMTF1, CDC25B, SOX4, INPP5D, IZUMO4, SLC15A2, OTUD3, RRP12, ATG101, MRPS34, PCK2, ANGPT1, DNAJB2, WFDC2, HSD17B3, MAST3, SLC43A1, GPX7, SH2B1, PML, RXYLT1,
MIS18BP1, LNPEP, PINK1, NTSR2, MAN2B2, TCP11, SAP25, HSPA1A, C2CD2, SLC67A1, EPHA4, PRR5L, CDK5RAP2, CA6, GSTP1, RAP1GAP2, TEC, NOP10, MVP, SURF2, CLEC11A, CRIP2, GCA, PLA2G6, ACOT13,
HTR2B, DYSF, SEM1, TRIM16, SMIM29, RAD50, BSPRY, MAP4K2, BIN2, RRP1B, CAPN10, GPSM2, ANO10, ZKSCAN2, AMACR, DUSP6, STK11, WFS1, ACBD3

Decreased expression (449):
LDHD, ISOC1, PLK1, ZNF586, PLEKHJ1, PCCB, DHRS7, PECR, CDKN1B, SH3D19, PKIG, ARID5B, AURKB, ALDOC, FGFR4, CD58, CDC20, ASCC3, SLC35F2, ADI1, HMGA2, ERBB2, ICAM3, MSRA, SOAT2,
HERPUD1, RGS2, NHLRC2, VPS28, LOC124907782, CCNH, BIRC5, ITGB2, OXA1L, GNAS, PSME1, SATB1, PGM1, NLGN1, CDK1, GLOD4, ZNF606, ANGPTL8, PCBD1, GTPBP8, RNF5, MRPS18A, B4GAT1, FAT1, RXRG,
LAGE3, TOP2A, NR1H4, HS2ST1, TMEM39A, PIH1D1, FKBP14, TXNDC5, HMGCS1, INHBE, ZNF587B, DOLPP1, TMED7, ALDH7A1, FUT1, CTNND1, YIPF4, TMEM109, SLC39A7, POLE2, C5, HOXC8, IFT52, SLC37A4, B4GALT5,
NDUFA9, COG7, ETHE1, ZNF274, NR2F6, PGAP3, HEATR3, ZNF587, WDR7, TOMM70, NCAPD2, COPS7A, ZNF544, CRELD2, TMED9, RABL3, PLS1, SLC25A10, KIF11, SIX6, SH3BP5, NCKAP1, ASXL3, MINPP1, PROZ,
ZNF134, FABP1, ZCCHC8, TUBG2, MELK, VAT1, AKAP8, KCNIP1, AFAP1, TSEN2, TRAPPC4, ASIC2, PUF60, HMG20B, EED, BMPR1A, ANKRD46, MIA, HIKESHI, BTNL2, RBKS, RALYL, TENT4A, NFKBIE, POLR3B,
KCNA4, PDHB, DPH2, MMP2, PPP1R1A, OTOR, IL13RA1, POGLUT1, POLR1A, KLHL4, LRRTM4, TNNI2, GPC5, MRPS22, SAA4, ATL2, MAGEA11, NVL, CA10, LPL, MRPS10, CHUK, BCL9, CCNB1, BLMH,
SLC12A8, ZNF696, HMGCR, CYP19A1, HAT1, LAMB1, TUBB2B, MACROH2A2, MOGAT1, HAO2, MEOX2, AIG1, KLF10, NDUFA1, CEBPA, RHOT1, GRB7, CYP2C18, SMARCE1, CASP3, FDFT1, HOXC4, DHX35, DBNDD1, MAIP1,
ZBED4, CCNA2, RND2, TMEM209, DES, RIT2, SLC25A14, CDC25C, TWF2, GHRH, LBR, ZNF304, BCKDK, ELOVL2, PRELID3B, DNAAF3, LRRC1, SOX2, PLAT, LSM5, SMN2, PSMB8, WDR5B, ZDHHC6, ZNF415,
MYBL2, RPS9, CTSL, PHKB, EPB42, ULBP1, TMEM177, PPCS, CRTAP, ATP5MG, SLC35A2, SCIN, NIPSNAP1, RPS23, PIPOX, FAM20B, CXCL14, ZFP69B, PKIA, HOXA2, MRPL33, RNF130, MAGOHB, RAB8B, MRPL39,
DENND2A, AIRIM, GLT8D1, RAD54L, CDH2, UMOD, MYL9, HADHB, ZNF318, GAP43, ADAMTS13, CADM4, CNPY3, KLHDC2, NFKBIA, TESK1, SDC3, GTPBP3, CEBPE, SACM1L, GPR50, TNFAIP3, ZNF329, TAPBP, POMGNT1,
SLC35E2B, KIRREL1, CACFD1, HBD, NNAT, CDK4, CCNF, DCN, TFAP2C, MYF6, ZW10, SUOX, SLITRK3, ACSL3, LINC02854, ZNF331, NDN, SERPINA5, DDX47, MYOM1, NOP53, AZGP1, HYOU1, GAST, ATAD2B,
LBP, SLC15A1, MOXD1, USP6NL, PDHX, LILRA6, RPL41, FPR3, RYR3, RNF2, HSPA13, HSPBP1, KDELR2, TRMT9B, GPR32, ATP1B2, QSER1, ATP2A1, RPL23A, DDAH2, TROAP, RPS18, MRPS7, KLF8, SFRP1,
DAG1, RCE1, RGS7, ENDOU, C1GALT1C1, EIF3L, SYNM, MARK1, SMARCD2, RAD21, PNRC2, ORC6, SLIT2, TCTN2, CPVL, RAPGEFL1, YIPF6, ZNF223, BCL7B, LYVE1, ZNF135, ECT2, SEMA6D, RPL3L, GIPC2,
CBX8, SYN3, ATF5, PROS1, KIF18B, ADA, TMEM45A, FANCG, KIAA0408, SNX4, EPB41L3, TNFSF18, SLC7A9, ESPL1, IGSF3, SCCPDH, TAB1, OCEL1, GPRC5A, ZFHX4, DNAJB9, FGD1, EN1, SYNGAP1, NFIL3,
EGFL8, CSTPP1, KIF23, ART4, MGAT4A, ZNF16, ZNF286A, ADAMDEC1, KRT81, AHSP, CERK, RPS19, SLC39A1, C1QA, KLHDC8A, NLRP2B, ALAS2, UBE2C, TM9SF3, EEF1A1, AMPH, CDCA3, TUBAL3, RPL39, ETAA1,
SPC25, MYCBP, DERL1, MMP16, FLOT1, RASSF8, GGCX, CTSG, BUB1B, TYROBP, TMEM186, HJURP, ATP4A, KIR3DL3, IER3, INHA, TMEM50A, TAC1, HOXB3, SUSD5, GEMIN8, YEATS4, HAGH, ZNF816, CERS6,
ZNF248, KCND2, PPIAL4H, PPP2R5D, NGFR, SNTG1, PHB2, ABT1, ALDH1A2, SSTR2, PDCD4, ZNF219, ALX1, IMPG2, TRIL, ARHGAP19, ZNF623, ASMT, WNT8B, HIVEP1, TCTN1, GRM8, MLEC, ADGRG6, CCNC,
ACLY, RNASE2, ZFP2, ANXA8L1, TCEAL4, SCN5A, HACL2, PDIA6, CIB2, DOCK4, CCDC28B, SLC28A2, NOCT, CNBP, FCGR3B, NEK11, F8A2, RLIM, TMEM242, C3AR1, ACTL6A, NDUFB5, SRGN, PCNA
